CPC006 NCIH596 6H-ingenol 3, 20-dibenzoate-10.0
Homo sapiens, Enrichr library LINCS L1000 Chem Pert

Set type: genes differentially expressed after treatment with a drug or compound
Resource: https://clue.io/

Up-regulated or higher (141):
ADCYAP1, ADRA1A, AGL, AGO2, AK2, AKAP8, AKR1B1, AKR1C1, AMACR, ANKMY1, AP1M2, AQP1, ARFRP1, ARHGAP19, ARHGAP22, ARHGAP25, ARHGAP28, ARHGAP33, ARHGAP35, ASIC2, ATN1, ATP11A, ATP1A1, ATP2B1, ATP2C1,
ATXN10, AURKA, B3GNT1, BAG3, BAHCC1, BAZ2A, BCKDK, BCL10, BCLAF1, BCR, BDH2, BHLHE40, BRS3, C6orf47, CA4, CARMIL1, CCDC15, CCND1, CD6, CD80, CDC25B, CDC40, CDC42EP4, CEP72, CEP76,
CETN2, CFH, CGREF1, CH25H, CHMP1B, CLCNKB, CLDN7, CLEC4M, CLN5, CMAS, CNKSR1, CNPY2, COL1A1, COL4A3, CTBP2, DBH, DDX28, DKK3, DLEC1, DNAL4, DR1, DTNA, DYRK1B, EMC7, EN1,
EPHA2, EPHA3, ESR1, FAM149B1, FBXL12, FGF5, FKBP1A, FMO2, FN1, FTSJ1, FUT9, GABRB3, GCAT, GFAP, GINS2, GTF2F1, GTF2H2B, HAVCR1, HAX1, HDAC6, HLTF, HNF4G, HNRNPAB, HNRNPDL, HNRNPH2,
HNRNPM, IL17RC, INF2, ITM2B, JPT2, KARS1, KCNA2, KCTD5, KIF18B, KIF1B, KLK13, KPNB1, LAMB4, LDLRAP1, LIMK1, MEST, MKNK1, MRPL11, MTCL1, NABP1, NOS3, NPC1, NPR2, NPRL3, NR3C1,
NUDT9, PHKB, PPIL2, RAB27A, REEP5, SH3BP5, SIGLEC8, SSBP2, SUB1, SYK, TBC1D1, TCERG1, TG, XK, ZNF287, ZNF365

Down-regulated or lower (47):
- ACOX1 (acyl-CoA oxidase 1)
- AGA (aspartylglucosaminidase)
- AKAP13 (A-kinase anchoring protein 13)
- AKT1 (AKT serine/threonine kinase 1)
- ALCAM (activated leukocyte cell adhesion molecule)
- AMZ2 (archaelysin family metallopeptidase 2)
- ARFGAP1 (ARF GTPase activating protein 1)
- ARHGAP11A (Rho GTPase activating protein 11A)
- ARHGDIB (Rho GDP dissociation inhibitor beta)
- ASF1A (anti-silencing function 1A histone chaperone)
- ASGR2 (asialoglycoprotein receptor 2)
- BAD (BCL2 associated agonist of cell death)
- BRCA2 (BRCA2 DNA repair associated)
- C6orf62 (chromosome 6 open reading frame 62)
- CD7 (CD7 molecule)
- CD93 (CD93 molecule)
- CDKN2D (cyclin dependent kinase inhibitor 2D)
- CENPN (centromere protein N)
- DDAH1 (dimethylarginine dimethylaminohydrolase 1)
- DDX27 (DEAD-box helicase 27)
- DPH2 (diphthamide biosynthesis 2)
- GFPT1 (glutamine--fructose-6-phosphate transaminase 1)
- GP9 (glycoprotein IX platelet)
- IGSF3 (immunoglobulin superfamily member 3)
- LINC01565 (long independently transcribed non-coding RNA 1565)
- MELK (maternal embryonic leucine zipper kinase)
- NR1H2 (nuclear receptor subfamily 1 group H member 2)
- POLR1HASP (POLR1H antisense, pseudogene)
- PPP1R17 (protein phosphatase 1 regulatory subunit 17)
- PPP1R7 (protein phosphatase 1 regulatory subunit 7)
- PTPN21 (protein tyrosine phosphatase non-receptor type 21)
- RAB27A (RAB27A, member RAS oncogene family)
- SLCO5A1 (solute carrier organic anion transporter family member 5A1)
- TMEM258 (transmembrane protein 258)
- TOMM70 (translocase of outer mitochondrial membrane 70)
- ZNF821 (zinc finger protein 821)
- ZNF83 (zinc finger protein 83)
- ZNF839 (zinc finger protein 839)
- ZNF84 (zinc finger protein 84)
- ZNF862 (zinc finger protein 862)
- ZNRF4 (zinc and ring finger 4)
- ZP2 (zona pellucida glycoprotein 2)
- ZRSR2 (zinc finger CCCH-type, RNA binding motif and serine/arginine rich 2)
- ZSCAN12 (zinc finger and SCAN domain containing 12)
- ZSCAN16 (zinc finger and SCAN domain containing 16)
- ZYX (zyxin)
- ZZEF1 (zinc finger ZZ-type and EF-hand domain containing 1)
